Gene set: BCAT2
Species: Homo sapiens
Database: Harmonizome dataset CM4AI KOLF21J CRISPRi Gene Perturbation Atlas
Description: branched chain amino-acid transaminase 2, mitochondrial. This gene encodes a branched chain aminotransferase found in mitochondria. The encoded protein forms a dimer that catalyzes the first step in the production of the branched chain amino acids leucine, isoleucine, and valine. Multiple transcript variants encoding different isoforms have been found for this gene. [provided by RefSeq, Sep 2009] (NCBI Entrez Gene Database, 587)
Set type: gene perturbation
Association: gene-gene perturbation associations by differential expression of gene A following perturbation of gene B
Measurement: gene expression by RNA-seq

Increased expression (231):
CCL25, ANGPTL5, LGSN, SYT15, AGAP2, SPHKAP, RFPL3, SFTPD, DUSP9, KCNF1, SLC9A3, TMPRSS11D, LRRC43, GRIN1, MBOAT4, HGD, QNG1, ZNF575, ZMYND10, LY6G5C, CCNO, TPPP, C20orf204, MCPH1, SMIM17,
PNOC, MS4A15, GPR26, KHDC3L, HES7, CACNG1, GLUD2, FGL1, VWA5B2, OIT3, UCN, SLC6A2, MAS1, NMUR2, NWD2, FMNL1, BHMT2, SOX18, FAM216B, RSPO1, KMT2C, S100A1, SIGLEC6, CD300A, FAM89A,
SPINK13, BMP8B, PAX5, OR10A4, CASP5, PCDHGB3, C6orf58, HORMAD1, NCF1, SPMIP1, DEFB108B, ZAR1, BEND2, VN1R1, VN1R2, ACER1, PKD2L1, SLC2A2, UGT2B7, H1-6, SPATA46, RNF227, RMP64, CIMAP1C, PRRT1B,
ZNF593OS, ARMH1, TMEM225B, MAJIN, TMEM270, CFAP206, F5, ABCA9, TACSTD2, SLC22A25, PTGDR2, RHOXF2, DNMT3L, P2RY8, TAS2R5, TSSK4, HLX, OR9H1, TLR6, ZNF20, UGT2A1, LTF, GDF9, OR2D3, CLEC17A,
BARX1, MS4A13, CCR7, EXOC3L4, CEMP1, AGR3, POU4F1, RAD51AP2, EHF, ADGRA1, THTPA, ERVV-2, LCN1, KLF4, OR5AU1, CT55, SPRN, PLEKHS1, OR8H1, SLC40A1, GP1BB, CCL27, TCEA3, ERICH3, SLC6A17,
CLEC1A, PKDREJ, ZNF750, PDCD1LG2, CRCP, FOXP4, CDH17, VAV1, GPR62, CTSE, ITGAD, CD27, TRIM7, APOC4, ALOXE3, CLEC18C, EGR4, CYP24A1, KLK7, UTS2R, SLC6A20, ECM1, SHOX, TMEM88, SGIP1,
OXER1, CNGB1, DEFB134, RP1, TNFRSF10C, GCNT1, MSANTD1, ABCD2, PADI1, SLC18A1, IL10RA, FUT6, SLITRK6, LOXL4, ALOX15B, KRTAP5-2, DDX53, SERPINB8, BTBD16, PHACTR3, SLX1A, ACKR2, MRGPRX3, TECRL, MS4A10,
CD34, MRO, ANLN, IQCN, USP4, ZHX3, ZNF511, APOBEC3F, MED27, CIRSR, RSPRY1, KCNK5, H4C12, F7, STARD10, TACR3, ZNF585A, HOOK2, ZSCAN32, INSIG1, SRM, TMEM238, CTSH, DDX5, CIMAP3,
HIPK1, MAP3K15, KCNV2, FBXO2, LRRC8A, GNAQ, IL23A, PODXL2, EEIG2, IER5, GPN2, P4HA3, SSTR2, PGBD5, PCSK1, USP37, CDK15, C1QTNF6, KCTD18, NOMO1, ABLIM1, MXRA5, RELL1, EEA1, TBP,
IQCE, ZNF571, ANGPTL2, ADAM10, NAALADL2, HSBP1L1

Decreased expression (113):
- OXCT2 (3-oxoacid CoA-transferase 2)
- RASL10A (RAS like family 10 member A)
- HS3ST3A1 (heparan sulfate-glucosamine 3-sulfotransferase 3A1)
- MYBPC1 (myosin binding protein C1)
- HGF (hepatocyte growth factor)
- BATF2 (basic leucine zipper ATF-like transcription factor 2)
- CPEB2 (cytoplasmic polyadenylation element binding protein 2)
- SPTBN5 (spectrin beta, non-erythrocytic 5)
- FAM222A (family with sequence similarity 222 member A)
- AK8 (adenylate kinase 8)
- ZBTB17 (zinc finger and BTB domain containing 17)
- SYNPO2L (synaptopodin 2 like)
- UGP2 (UDP-glucose pyrophosphorylase 2)
- TRAM1L1 (translocation associated membrane protein 1 like 1)
- DCAF4L1 (DDB1 and CUL4 associated factor 4 like 1)
- MEST (mesoderm specific transcript)
- RNF34 (ring finger protein 34)
- LAS1L (LAS1 like ribosome biogenesis factor)
- BCAT2 (branched chain amino acid transaminase 2)
- UBE3D (ubiquitin protein ligase E3D)
- NOTCH2NLA (notch 2 N-terminal like A)
- ZNF816 (zinc finger protein 816)
- PLAC8 (placenta associated 8)
- FERMT3 (FERM domain containing kindlin 3)
- SLC39A7 (solute carrier family 39 member 7)
- RAD23B (RAD23 nucleotide excision repair protein B)
- PTH2R (parathyroid hormone 2 receptor)
- TNFAIP8 (TNF alpha induced protein 8)
- MSX1 (msh homeobox 1)
- MPV17L2 (MPV17 mitochondrial inner membrane protein like 2)
- TMEM215 (transmembrane protein 215)
- CDH26 (cadherin 26)
- SLC15A5 (solute carrier family 15 member 5)
- TYRO3 (TYRO3 protein tyrosine kinase)
- PDLIM7 (PDZ and LIM domain 7)
- KCNMB3 (potassium calcium-activated channel subfamily M regulatory beta subunit 3)
- ATOSB (atos homolog B)
- PALD1 (phosphatase domain containing paladin 1)
- BLM (BLM RecQ like helicase)
- SSC5D (scavenger receptor cysteine rich family member with 5 domains)
- HAUS5 (HAUS augmin like complex subunit 5)
- ELF4 (E74 like ETS transcription factor 4)
- SIM1 (SIM bHLH transcription factor 1)
- PCDHB10 (protocadherin beta 10)
- DDTL (D-dopachrome tautomerase like)
- PNPLA1 (patatin like domain 1, omega-hydroxyceramide transacylase)
- ZIC2 (Zic family zinc finger 2)
- PHF24 (PHD finger protein 24)
- H2BC17 (H2B clustered histone 17)
- FAM186A (family with sequence similarity 186 member A)
- TOMM20L (translocase of outer mitochondrial membrane 20 like)
- PLEKHG7 (pleckstrin homology and RhoGEF domain containing G7)
- SCARA5 (scavenger receptor class A member 5)
- PON1 (paraoxonase 1)
- BTLA (B and T lymphocyte associated)
- IRF8 (interferon regulatory factor 8)
- TEX101 (testis expressed 101)
- CCR6 (C-C motif chemokine receptor 6)
- CCNG2 (cyclin G2)
- PKP1 (plakophilin 1)
- GABRA1 (gamma-aminobutyric acid type A receptor subunit alpha1)
- MAMLD1 (mastermind like domain containing 1)
- FXYD3 (FXYD domain containing ion transport regulator 3)
- DISP2 (dispatched RND transporter family member 2)
- MLC1 (modulator of VRAC current 1)
- PRDM1 (PR/SET domain 1)
- RAD54B (RAD54 homolog B)
- PPP1R3C (protein phosphatase 1 regulatory subunit 3C)
- MTX2 (metaxin 2)
- IDI2 (isopentenyl-diphosphate delta isomerase 2)
- C1orf105 (chromosome 1 open reading frame 105)
- GYS2 (glycogen synthase 2)
- ZNF550 (zinc finger protein 550)
- PHYHIPL (phytanoyl-CoA 2-hydroxylase interacting protein like)
- LIMD2 (LIM domain containing 2)
- GOLGA8N (golgin A8 family member N)
- ANKRD63 (ankyrin repeat domain 63)
- AFTPH (aftiphilin)
- RPE (ribulose-5-phosphate-3-epimerase)
- GOLM1 (golgi membrane protein 1)
- LRRTM2 (leucine rich repeat transmembrane neuronal 2)
- NR1I2 (nuclear receptor subfamily 1 group I member 2)
- CAND2 (cullin associated and neddylation dissociated 2 (putative))
- MYLK (myosin light chain kinase)
- SLC27A3 (solute carrier family 27 member 3)
- MCM3 (minichromosome maintenance complex component 3)
- ANAPC7 (anaphase promoting complex subunit 7)
- TMC4 (transmembrane channel like 4)
- SNX2 (sorting nexin 2)
- RAP1GDS1 (Rap1 GTPase-GDP dissociation stimulator 1)
- GPX1 (glutathione peroxidase 1)
- ITFG2 (integrin alpha FG-GAP repeat containing 2)
- VIM (vimentin)
- ZNF526 (zinc finger protein 526)
- FTCDNL1 (formiminotransferase cyclodeaminase N-terminal like)
- RILPL2 (Rab interacting lysosomal protein like 2)
- PPME1 (protein phosphatase methylesterase 1)
- MASP1 (MBL associated serine protease 1)
- RNF113A (ring finger protein 113A)
- LSMEM2 (leucine rich single-pass membrane protein 2)
- CDC37L1 (cell division cycle 37 like 1, HSP90 cochaperone)
- ZNF426 (zinc finger protein 426)
- CAND1 (cullin associated and neddylation dissociated 1)
- LYRM2 (LYR motif containing 2)
- ZDHHC7 (zDHHC palmitoyltransferase 7)
- CCSER2 (coiled-coil serine rich protein 2)
- ARMCX5 (armadillo repeat containing X-linked 5)
- RGS20 (regulator of G protein signaling 20)
- CEMIP2 (cell migration inducing hyaluronidase 2)
- H2AC11 (H2A clustered histone 11)
- ABCC6 (ATP binding cassette subfamily C member 6)
- ANKRD44 (ankyrin repeat domain 44)
- MKRN2 (makorin ring finger protein 2)
